# A549 HESPERADIN 100NM 24H

Organism: Homo sapiens
Source: Enrichr library Sciplex Drug Perturbation Signatures 2025
Set type: genes differentially expressed after treatment with a drug or compound
Resource: https://jaspar.elixir.no/

Up-regulated or higher (499):
ABCC4, ABHD18, ABLIM1, ABTB2, ABTB3, ACTN1, ACTN4, ACYP2, ADCY9, ADGRG1, AFF1, AFTPH, AGTRAP, AIFM1, AKR1C1, ALCAM, ALDH1A1, ALDH3A1, ALPK2, AMBRA1, AMIGO2, ANK3, ANKIB1, ANKMY2, ANKS1B,
ANXA2, ANXA4, ANXA8L1, AP2B1, AP2S1, AP3M1, APBB2, APP, APRT, APTX, ARB2A, ARHGAP18, ARHGAP24, ARHGAP5, ARL15, ARL5A, ARSD, ASAP1, ASCC3, ASXL2, ATOX1, ATP2B4, ATXN1, ATXN10, ATXN2,
AUTS2, AVEN, B4GALT6, BABAM2, BAX, BAZ2B, BCAR3, BCAS3, BCL2L1, BICC1, BMPR1B, BNC2, BTBD9, BUD23, CALCOCO2, CALD1, CAMK2G, CAPN2, CAV1, CAVIN1, CCND3, CD63, CDC42BPA, CDK19, CDK6,
CEACAM1, CEACAM6, CELSR1, CHD9, CHORDC1, CHST11, CIAPIN1, CLASRP, CLHC1, CLU, CNOT2, CNTN1, COG6, COL4A3, COL4A4, COL4A5, COL4A6, COL5A2, COMMD1, CORO1B, CPEB2, CPEB4, CPLANE1, CPNE8, CSMD3,
CST3, CTPS1, CTSD, CUEDC1, CWC27, CYB561A3, CYB5B, CYRIB, DCAF5, DCAF6, DCAKD, DCLK2, DDB2, DDHD1, DENND5B, DGLUCY, DHCR24, DHRS3, DHX29, DHX34, DIAPH2, DIXDC1, DNAJC10, DNAJC3, DOCK5,
DPP7, DST, DSTYK, DYNC1LI2, EFNA5, EGFR, EIF4G3, ELL2, EMP3, ENOX2, EPB41L1, EPHA2, EPHX1, EPM2AIP1, EPS8L2, ERC2, ERLEC1, EXOC4, EXT1, FAM120B, FAM222B, FAM24B, FAU, FBXO11, FBXO22,
FGD4, FGD6, FGFR1OP2, FHIP2A, FLNA, FLNB, FMNL2, FNDC3B, FOSL2, FRAS1, FRMD5, GABRB3, GABRE, GALNT2, GART, GCNT2, GCNT3, GDE1, GFPT1, GHDC, GLI2, GLIS3, GLTP, GMEB1, GNA12,
GNA13, GNE, GNS, GOLM2, GPBP1, GPC6, GPR135, GPR137, GPR39, GPRC5A, GPX2, GRIN2D, GSK3B, GTF2F2, GULP1, HEATR5A, HECW1, HEXA, HLA-E, HLCS, HMGCS1, HNF1A, HNRNPLL, HPGD, HSD17B14,
HSPH1, IDH1, IFT81, IGFBP4, IGFBP6, IGSF11, IQGAP2, IRAK2, ITGB5, IWS1, JAK1, JARID2, JMJD1C, JUP, KIAA0319, KIAA0753, KIF3B, KLF12, KLF5, KLF7, KRCC1, KRT18, KRT19, KRT7, KRT8,
KRT81, LARGE1, LDAH, LGALS3BP, LHFPL2, LHPP, LIMS1, LITAF, LMNA, LNX1, LONP2, LPP, LRRC23, LRRFIP2, LRSAM1, MAML2, MAML3, MAP1B, MAP4K4, MAPK8IP3, MBNL2, MDM2, MED13, MED15, METTL2A,
MGRN1, MIA2, MKKS, MKLN1, MLKL, MLLT10, MLLT3, MMAB, MON2, MORC4, MRPL20, MRPS18A, MRTFA, MSI2, MTF2, MTHFD1L, MTRES1, MUSK, MYEOV, MYL6, MYO1B, MYO1E, MYOF, NADSYN1, NAPEPLD,
NAV2, NAXE, NBEA, NBEAL1, NBR1, NCOA3, NEBL, NFAT5, NFATC3, NFIA, NIPAL3, NLGN4Y, NLK, NPAS2, NRCAM, NRG1, NRP1, NRP2, NT5C2, NT5C3A, NT5DC1, NUAK1, PACS1, PACSIN2, PAPPA,
PARD3, PARD6B, PARN, PARP14, PAWR, PCBP1, PCDH9, PDGFD, PDHA1, PDK4, PDXK, PHACTR4, PHF21A, PHLDA3, PICALM, PIK3C2A, PILRB, PIP5K1A, PLA2G4A, PLIN3, PLPP1, PLXNB2, PMEPA1, PPIL2, PPP1CA,
PPP1R12A, PPP3CA, PRKX, PROCR, PSME4, PTMS, PTPN2, PTPRJ, PTPRM, RAB10, RAB3GAP1, RAB3GAP2, RAB7A, RACK1, RARS1, RARS2, RBM47, RBMS1, RBMS2, RBPMS, RBX1, RDH10, RGS17, RGS20, RHBDD1,
RIGI, RILPL1, RIN2, RNASEH1, RNF213, RNF38, RNGTT, RPAIN, RPGRIP1L, RPL12, RPL34, RPS19, RPS27L, RPS4Y1, RPS6KC1, RSU1, RTN3, RYBP, S100A10, S100A4, S100A6, SCD, SEC14L4, SEC24B, SEC31A,
SEMA3C, SEPTIN7, SERINC5, SERPINB1, SERPINE1, SFTPA2, SHANK2, SIPA1L3, SLC12A2, SLC17A5, SLC25A29, SLC35B4, SLC35F3, SLC39A11, SLC6A6, SLC7A11, SLC7A5, SMARCC1, SMC6, SMG6, SMURF1, SMYD3, SNTB2, SOCS5, SORT1,
SPATA6L, SPINT2, SQLE, SREBF2, SRGAP1, SRPK2, SSH2, ST3GAL2, STARD13, STAT3, STK38, STXBP4, SYNCRIP, SYNE2, SYT1, TACC2, TAF3, TAOK3, TBC1D4, TBC1D5, TBCE, TBL1XR1, TEAD1, TECPR1, TENT2,
TGFB2, TGFBI, THSD4, TIAM2, TM9SF2, TMC7, TMEM120B, TMEM123, TMEM131, TMEM135, TMEM144, TMEM164, TMEM44, TMEM51, TMOD3, TMTC3, TNFAIP8, TNFSF15, TNS3, TP63, TPI1, TRAK1, TRAM1, TRERF1, TRIM24,
TRIM28, TRIM9, TRIO, TRIP12, TRIP4, TRPM7, TTC7A, TULP3, TUT4, TXNL1, TXNRD1, UBA52, UBAC2, UBAP1, UBC, UBE2E1, UBE2H, UBL4A, UBR3, UGDH, UNKL, URB1, USP32, UTY, VCL,
VPS13B, VPS35L, VPS72, VWA8, WDR72, WNT7B, WWC1, WWTR1, XRCC6, YTHDF1, ZBTB20, ZBTB4, ZC3H14, ZDHHC5, ZFP30, ZFP36L1, ZFR, ZMIZ1, ZMYM2, ZMYND8, ZNF236, ZNF33B, ZNF573, ZNF586

Down-regulated or lower (499):
ABHD3, ACACA, ACTG1, ACTR2, ADAM17, ADGRV1, AFG2A, AGR2, AKAP12, AKIRIN1, AKR1B10, AKR1C3, AKT3, ANKRD17, ANLN, ANXA7, APPBP2, AQR, AREG, ARFGEF3, ARHGAP12, ARHGAP26, ARHGEF28, ARID1A, ARID2,
ARIH1, ASH1L, ASPH, ASPM, ASXL1, ATAD2, ATAD5, ATE1, ATG7, ATP1B3, ATP2A2, ATP2B1, ATRN, ATRX, BAIAP2L1, BAZ1B, BAZ2A, BCL11B, BICD1, BIRC6, BOD1L1, BPTF, BRAF, BRCA1, BRI3BP,
BRIP1, CACNA1D, CACNA2D1, CALM2, CAMSAP2, CANX, CAPNS1, CAPZB, CASTOR2, CBX1, CBX5, CCDC57, CCNI, CCT4, CCT6A, CCT7, CDC27, CDK5RAP2, CDKAL1, CENPF, CENPK, CENPP, CEP128, CEP170, CEP20,
CHD1, CHD4, CKAP4, CLDN2, CLINT1, CLIP2, CLMN, CMIP, CMSS1, CNKSR3, CNTNAP3, CNTNAP3B, COA1, COBL, COG5, COP1, COPB1, CPLX2, CPT1A, CREBBP, CRIM1, CRK, CSGALNACT1, CSNK2A2, CSTPP1,
CTBP2, CYP24A1, DCAF7, DCBLD2, DDX50, DDX56, DEK, DHDDS, DHX15, DIAPH1, DIAPH3, DIS3L, DLG1, DNA2, DNAJB14, DNM1, DNM2, DNMT1, DOCK9, DPY19L1, DSG2, EEF2, EFTUD2, EIF2AK2, EIF2S1,
EIF3I, EIF4B, EIF4G1, ELMO1, ELOF1, EML4, ENO1, ENOSF1, ERC1, ERRFI1, ETF1, EVI5, EZR, FAF1, FANCA, FANCI, FBL, FBXO17, FCHSD2, FGA, FGB, FGG, FLOT2, FN1, FOXO3,
FRYL, FTH1, FTL, FYCO1, G3BP2, GATAD2B, GCFC2, GCLC, GCN1, GLG1, GMDS, GNAQ, GNB1, GNB5, GNPDA1, GOLGA4, GOSR1, GPCPD1, GPHN, GPRIN3, GRB2, GSPT1, GSR, GTF2IRD1, H1-10,
HACD3, HELLS, HERC2, HERC4, HM13, HNRNPA2B1, HNRNPC, HNRNPF, HNRNPU, HNRNPUL1, HP1BP3, HSP90AA1, HSP90AB1, HSP90B1, HSPA9, HUWE1, IBTK, IGF1R, IGF2BP3, IGFBP3, IKBIP, INF2, IPO7, IPO9, IQGAP1,
IREB2, ITGB1, KCMF1, KCNT2, KDM2A, KIF14, KIF18B, KIF4A, KLF13, KLF3, KMT2A, KNTC1, KPNA2, KPNA6, KPNB1, KYNU, LARP4B, LDHA, LGR4, LIN9, LLGL2, LMNB1, LOC112694756, LPGAT1, LRIF1,
LRP5, LRPPRC, LSM12, LSM14A, MACROD2, MAP3K2, MAP3K20, MAPK9, MARCKS, MAST2, MCM4, MCM6, MCM8, MCU, MDN1, MECP2, MED12, MED13L, MEGF9, MELK, METTL16, MFF, MGAT5, MICAL3, MKI67,
MMS22L, MORF4L2, MPRIP, MRE11, MSH3, MTCL1, MTDH, MTFMT, MTHFD1, MTIF2, MTUS1, MUC5AC, MUC5B, MYO10, MYO19, MYO1D, NAMPT, NAP1L1, NCAPD2, NCEH1, NCKAP1, NCOA2, NDUFAF2, NDUFS8, NEK9,
NF1, NFATC2IP, NFE2L2, NHSL1, NOP58, NR1D2, NR6A1, NSD2, NSMCE2, NUCKS1, NUMA1, NUP160, OGA, OLA1, P4HA1, PALS2, PAN3, PANK2, PATJ, PBX1, PCGF6, PCM1, PCNX1, PCYOX1, PDCD6IP,
PDE10A, PDE3A, PDE7A, PDE7B, PDIA4, PDIA6, PDLIM5, PDZD8, PHC3, PHIP, PHLPP1, PIR, PKP4, PLCB1, PLCH1, PLCXD3, PLEKHA1, PLOD2, PM20D1, PNPT1, POC1B, POGZ, POLA1, POLR2A, PPIB,
PPIP5K2, PPM1B, PPP2R5E, PRKDC, PRKRIP1, PROC, PRPF8, PRR11, PRRC2C, PSD3, PSMD11, PSMD8, PTGES3, PTGR1, PTMA, PTP4A2, PTPN3, PUM1, PUM2, PWP1, R3HDM1, RAD51B, RAI1, RAPGEF1, RB1,
RBBP8, RBL1, RBM15, RBM6, RCOR1, REST, RFWD3, RHOA, RHOBTB1, RHPN2, RICTOR, RNF216, RNF217, RNF4, RNF43, ROBO1, ROCK1, RPL11, RPL19, RPL23A, RPL27A, RPL28, RPL37A, RPN2, RPS12,
RPS4X, RPS5, RPS7, RPSA, RPTOR, RRBP1, RSL1D1, SEC11A, SEPTIN6, SESTD1, SET, SETD5, SF3B1, SFPQ, SFXN5, SGMS1, SGO2, SH3PXD2A, SH3RF1, SIPA1L1, SKIL, SLC16A4, SLC20A2, SLC23A1, SLC25A2,
SLC38A1, SLC39A14, SLC3A2, SLC44A1, SLC45A4, SLTM, SMAD2, SMARCAD1, SMC4, SMCHD1, SMIM44, SMOX, SND1, SNRPB, SP3, SPIRE1, SPPL3, SPRED1, SRPK1, SRRM2, SSH1, ST3GAL3, ST6GAL2, STRN3, SUPT16H,
SZRD1, TAF15, TAF2, TALDO1, TBC1D8, TBL1X, TCERG1, TCF7L2, TFPI, TGFB1, TGFBR2, THOC2, THRAP3, TJP1, TM4SF1, TMPO, TNPO1, TNRC18, TNRC6B, TOP2A, TOPBP1, TP53, TPM2, TPM3, TPR,
TPT1, TPX2, TRAPPC12, TRIM33, TRIM37, TSPAN14, TUBA1C, TUBB, TUBGCP5, TUT7, U2SURP, UBAP2, UBE2D3, UBE2L3, UBE3A, UBE3C, UBTF, UNC13B, URI1, USP15, USP3, USP37, USP53, VDAC2, VIM,
VRK1, WDHD1, WDR43, WDR62, WDR73, WDR82, WIPF1, WWOX, WWP1, XPO1, XRCC5, YTHDF2, YWHAE, YWHAQ, ZCCHC7, ZFAND3, ZFAND6, ZFHX3, ZNF148, ZNF346, ZNF394, ZNF518A, ZNRF3, ZRANB3
